# CNIH3

Organism: Homo sapiens
Source: Enrichr library LINCS L1000 CRISPR KO Consensus Sigs
Set type: genes differentially expressed after knockdown, knockout, mutation or overexpression of the named gene
Resource: https://maayanlab.cloud/sigcom-lincs/#/Download

Up-regulated or higher (246):
ABCG2, ABLIM1, ACTA2, ADIRF, ADPRM, AK4, ALDH7A1, ANXA1, ANXA3, AOC1, AP1S1, AQP3, AREG, ARHGEF3, ARPC3, ARPC5, ASS1, ATF3, ATP6V1F, ATP6V1G1, AZIN1, BAALC, BAMBI, BCAS1, BCL3,
BEX4, BTG3, CASP7, CCK, CCL20, CD55, CDC42, CDC42SE1, CDKN1A, CGRRF1, CHI3L2, CIAO2B, CLDN10, CLDN8, CLIC5, CLTB, COLEC11, CRABP2, CRYAB, CSTA, CSTB, CTTN, CXADR, CXCL2, CXCL8,
CYP4B1, DAXX, DEFB1, DHRS2, DKK1, DNAJB9, DOK5, EDN3, EFNA1, EIF2S3, EIF5, EMP1, ENC1, ETHE1, EVI2A, F2RL1, F3, FABP5, FABP7, FAM107A, FRMD4B, FXYD3, GABARAPL1, GBP2, GCH1,
GOLT1B, GPRC5A, GRAMD2B, GSTM3, HIGD1A, HIGD2A, HMOX1, HOMER1, HOPX, HSPA1A, HSPA2, HSPA8, HSPD1, HTRA1, ID4, IER5, IFI27, IFI44, IFI44L, IFI6, IFIH1, IFIT1, IFIT3, IFITM1, IFNGR1,
IL1RN, IL32, INHBA, ISG15, ISG20, ITM2A, ITM2C, JPT1, KLF4, KLF6, KLK10, KLK5, KLK6, KLK7, KLK8, KRT14, KRT16, KRT17, KRT23, KRT5, KRT6A, KYNU, LAMC2, LAMP3, LEPROT,
LMCD1, LMO2, LY96, LYPD3, MAFB, MAFF, MALL, MAST4, MIF, MLF1, MMP10, MRPL18, MRPS16, MRPS33, MRS2, MT1F, MTUS1, MYBPC1, MYL12B, NAB1, NCALD, NEBL, NFKBIA, NMRK1, NPM1,
OAS1, OAS2, OPTN, OXA1L, PEG3, PERP, PI3, PIGP, PLAUR, PLK2, PLLP, PMAIP1, PNO1, POLD4, PPA1, PRPF4, PSMA7, PTHLH, PTX3, RAB11FIP1, RAB9A, RALA, RAP1B, RBM34, RBMS1,
RBP1, REEP5, RELB, RGCC, RGS10, RGS4, RHCG, RIPK2, RNASET2, RPL26L1, RPL36, RPP14, RPP40, RSAD2, S100A10, S100A11, S100A14, S100A2, S100A7, S100A8, S100A9, S100P, SAMD9, SAT1, SCGB2A1,
SELENOT, SELL, SERPINB1, SERPINB2, SERPINB5, SGK1, SGPP1, SH3BGR, SHTN1, SIK1, SLC1A1, SLC31A2, SLC39A8, SLPI, SP110, SPATS2L, SPINT2, SPRR1B, SPRR3, SSR3, STEAP1, STOM, TACSTD2, TAGLN2, TFRC,
TM4SF1, TMEM100, TNFAIP3, TNFAIP6, TNIP1, TNNT1, TPM4, TRIM29, TRIM36, TSPAN1, TSPAN8, TXN, UBFD1, UQCRH, VAMP8, WIF1, WWC1, YIPF5, ZBED2, ZMAT3, ZYX

Down-regulated or lower (245):
MAN2C1, CCL19, PRKAR1A, MLEC, NEO1, KANK2, MNS1, TLN1, RNF43, CPB1, PYGL, PMP22, TPSB2, REG1A, TBC1D16, PRKDC, HNRNPM, FAM3C, OLFM4, FABP6, ANKRD10, DES, PRDX2, TM7SF2, ACADVL,
EPHB2, AKR7A2, PAX5, P4HB, IGFBP5, HOXB2, LSS, PCP4, RTN1, PLCL2, ACSL1, DPT, DHCR24, SUV39H1, TOB1, KAT2B, KDM5D, IGHMBP2, FOXM1, SNRNP200, CDK2AP1, CIT, ADCY1, ZMIZ1, SLIT2,
EXOC7, RERE, P4HTM, TROAP, INTS1, SLC29A1, PAFAH1B1, PMEL, PRKCA, CELA3A, TTR, LGR5, PRUNE2, MAGED1, OGFOD3, PLCB3, RCAN2, SMTN, ATP6V0A1, ZBTB18, ESPL1, SLC6A8, CHAC1, GUSB, LEPR,
TBCD, RRAGA, ABCB6, CD40, ORC1, RRS1, ERBB2, SPOCK1, SLC37A4, TBL1X, SYNM, FZD2, MTCL1, MCM5, TOP2B, TPSAB1, APMAP, SRPX, LMNB2, FSTL1, INPP5A, PCDH9, NETO2, KIF20A, GTSE1,
MAGEA6, SPON2, TNC, TFF3, CD81, TK1, LEF1, CDK5RAP3, SDC3, REPIN1, LMOD1, THOC6, TIMELESS, SLC38A10, CKB, CXCL9, HLA-DPB1, MMP2, TLK2, APOD, GALNT7, NTS, CHST2, NOTCH2, TUBA1A,
APOB, MYB, LTF, DEFA5, TMX4, PFN2, PFKM, EDRF1, CDC42EP3, HMGB2, KIF18B, EML3, ELAC2, BRCA1, TRMT5, TOP2A, LDOC1, GTF3C1, SLTM, ARHGEF40, FASN, LUC7L3, HMGB3, LGR4, NOVA1,
CDC25B, VPREB3, TXLNA, IDO1, CFTR, HOXB6, POLE, DCT, AP3D1, CNN3, SERPINE2, NID1, LTBP3, JCHAIN, CKAP4, REG1B, HNRNPR, FBLN1, RBPMS, AKT1, MLPH, CTBP2, COL4A6, PLCB1, GNA11,
ENPP2, CPA3, CCNF, REG3A, ITGA7, CDC20, ANPEP, NUMA1, GBE1, FADS2, MAGEA3, TGFB1I1, BCHE, AHSP, ARNT2, HNRNPA3, ZCCHC24, PLA1A, POGZ, POU2AF1, KCNK3, SUB1, EPHX2, EIF3B, GREM1,
TARDBP, TXNIP, ATP2A3, RRBP1, MEIS2, KCNN2, INSIG1, LRIG1, MICALL2, CLASP1, TCF7L1, CD8A, EIF1AY, DPYD, CPSF1, KANK1, GRIA2, SMARCA4, FADS1, RXRA, DEFA6, AKR7A3, CD320, TMEM158, RPS4Y1,
COL4A5, SACM1L, ACO1, SPEN, MPRIP, PLXND1, KIAA0930, WNT5B, MYBL1, COL6A2, APLP2, KDM1A, POLD1, RPA1, IKZF1, ICMT, TGFBI, COL15A1, LRRC47, SLC25A4
